Organism: Rattus norvegicus
Source: Enrichr library DrugMatrix
Set type: genes differentially expressed in rat or human cells and tissues after a compound
Resource: https://ntp.niehs.nih.gov/drugmatrix/

Up-regulated or higher (292):
Ap2m1, Fmc1, Nfe2l1, Alas1, Ldhb, Trim72, Lypla1, Fgf9, Atp5po, Gbe1, Zfp638, Dnajb9, Ap1s2, Selenop, Hsd17b10, Mat2b, Ndufb5, Uqcrh, Gpc1, Mrps35, Dusp11, Rpl6, Coq3, HIAT1, Cpt1b,
Plpbp, Lmod2, Vps25, Sorbs1, Ubr5, Nnt, Cyyr1, Mgp, Scn4a, Cmbl, Ppp4r3a, Trim63, Atp1b1, Sars1, Atp5f1a, Pts, Afg3l2, Klc1, Dlat, Emc2, Acox1, Tceal9, Hmgb1, C1qbp, Bud31,
Gtf2h5, Prodh1, Trpm7, Atp5mf, Rpl32, Penk, Tarbp2, Rbm39, Sparcl1, Ciapin1, Ptpn11, Banf1, Rapgef5, Glod5, Nudt4, Ndufs6, Rere, Snx33, Cpt2, Tacr1, Mpc1, Ctsh, Adh1c, Pdp1, Ugp2,
Lgalsl, Cxxc5, Tgoln2, Rbbp6, Dram2, Slc12a7, Cisd3, Tmem50a, Pde4dip, Adprhl1, Hmgn3, Pcca, Ankrd10, Med1, Emc10, Mrpl28, Rps19, Gpx3, Stradb, Cdk19, Tpd52l1, Nedd4, Pyroxd2, Lzts2, Cs,
Arfgef1, Dcph1, Mrpl3, Lamp1, Mrps33, Capn15, Hrg, Cisd1, Pmpca, Pttg1ip, Bhlhe41, Slc6a8, Chmp5, Serping1, Inhbe, Itga7, Mphosph8, Herpud1, Anxa5, Hspb7, Hadhb, Cxcl11, Dcxr, Nlgn2, Ckm,
Fth1, Popdc2, Tcea3, Rab11fip5, Inha, Snx2, Ttc7b, Adora3, Fam120a, Pacc1, Eif5b-ps1, Esd, Rps7-ps20, Tmod1, Cct2, Ldhal1, Rps3a, Jade1, Rpl23, Ctsf, Cdh13, Schip1, Emc3, Fh, Ube2b,
Tmem65, Txlnb, Ypel3, Hspa8, Mmp2, Use1, Dcn, Bcap31, Hddc3, Wbp2, Ak3, Bckdhb, Gyg1, Mfn1, Ptgr1, Hdip1, Zfand6, Sult1a1, Cdv3l1, Bola1, Hibadh, Hprt1, Nr1d2, Coq10a, Gpnmb,
Pofut2, Glul, Cox6a2, Gclm, Pik3ip1, Urod, Ppfibp1, Luc7l2, Psme4, Rpl29, Bri3, Ndufs2, Ivns1abp, Osgin1, Sh3bgr, Mybpc3, Cd63, Dapk1, Mccc1, Tns1, Apoe, Dgat2, Mtarc2, Adamtsl4, Nit2,
Clta, Slc25a3, Bag3, Sesn1, Rnase4, Sln, Slc4a1ap, Dmac2, Cops2, Ccdc141, Cyp4b1, Hp1bp3, Trim35, Cox17, Rps17, Bag1, Chchd3, Ccng1, Ttc19, Pitpnb, Msl2, Vdac2, Rbbp7, Mcee, Nptn,
Ptgds, Pelo, Tpm1, Trappc13, Galnt2, Hmga2, Pecr, Prdx2, Tmt1a, Cox18, Acadl, Dock9, Myh9, Acadm, Gpihbp1, Postn, Acta1, Vdac3, Psmc2, Plpp7, Nek7, Tcp11l2, Dsp, Rab29, Mavs,
Pnpla2, Sdcbp, Nomo1, Ppp1cb, Acat1, Usp2, Rnaset2, Trak1, Depp1, Akap17a, Ctnnal1, Zfp36l2, Ltap1, Asic3, Smim7, RT1-DMb, Man1c1, Ptp4a3, Foxa3, Dhdds, Ccdc28a, Nudt16, Sptbn1, Cops4, Atp6v0b,
Prkar1a, Etfb, Hypk, Krcc1, Nptxr, Actn2, Zc3h15-ps3, RGD1564906, Akr1b1, Sulf2, Trak2, Gpcpd1, Col6a3, Fam76a, Mmrn2, Faap24, Stard7

Down-regulated or lower (308):
Ppp1r3c Rbis Timm21 Rsad2 Ndufaf8 Tubb4b Higd2a Snapin Psma1 Arf4 Hspe1 Rpl10 Rcan2 Cdc50a Btbd1 Rpl12 Arid2 Tmcc2 Dot1l Trpc4ap Pdk4 Iqsec2 Cfap20 Cycs S100a16
Nexn Amhr2 Kiaa1191 Btg2 Btf3 Gja1 Cd74 Smim3 Uso1 Ccnd2 Alas2 Tnni3 Myl3 Plpp3 Slc35f5 Itm2c Casq1 Tmem147 Tgm2 Pdlim3 Acsl1 Nid2 Ephx2 Rrad Csde1
Marcks Eef1g Ubqln1 Rela Col5a3 Fblim1 Mrpl43 Tpm4 Rps15 Stmn1 Rarres2 Col5a1 Lrpprc Tln1 Fhl2 Rps20 LOC690109 Ndufb11 Mrpl45 Cdc42 Fgl2 Fads3 Taldo1 Myadm Trappc2
Ppa1 Tcp1 Txnip Pgk1 Aqp7 St3gal5 Bmal1 Loxl1 Calm2 Csrp1 Xirp1 Tpm2 Ccn3 Gnb1 Cox7a2l Prr13 Phospho1 Mrps16 Col6a1 Slc38a2 Rps11 Hopx Efnb3 Ehd4 Atp5pb
Calm3 Hadh Palm2akap2 Tubb5 Mef2a Rhoc G0s2 Habp4 Ndufa5 Klhl41 Amfr Wdr83os Atp5mc1 Mrpl17 Shb Mfge8 Dus1l Ctbp1 Lgals3bp Cope Mbd3 Selenof Armcx3 Cdkn1a Canx
Sparc Ccdc47 Tsc22d4 Ibsp Ccdc167 Mrfap1 Rps8 Ca3 Acadvl Pmvk Timm17a Pkdcc Cd48 Cox5a Pgam1 Psmb3 Psmd2 Mrpl16 Serpinh1 Chmp6 Tagln2 Rangrf Nap1l4 Mdh1 Tfrc
Rpl39 Irx4 Nfib Hcfc1r1 Tagln Esam Rhoa Ucp1 Ppp2ca Usp5 Alox15 Hspb6 Arl2bp LOC100910973 Ptgr2 Cox8b Atp5mc3 Agl Dkk3 Phldb1 Psmd3 Pdlim4 Lypla2 Obscn Apln
Uqcc1 Hspa5 Ppif Msrb1 Snrnp27 Akt1 Miga2 Tnfrsf12a Klf4 Uqcrc2 Cavin2 Dusp3 Cnn1 Casq2 Tppp3 Ywhah Col4a1 Adprs Inpp5a Atp5f1c Pcbp1 Ybx3 Kmt5a Tsc22d1 Ube2r2
Enc1 Ndufa3 Cav1 Ucp2 Ltbp4 Wsb2 Stat3 Csrp3 Crat Igfbp3 Ndufa10l1 Txn1 Itgb1bp2 Lynx1 Tardbp Ppp2r1b Eln Ccn2 Flna Dyrk2 Ppp1r12c Cfl1 Snrpel1 Slc16a1 Cebpd
Ldb3 Cops9 Smyd2 Rps10 Immt Wdr1 Eef2 Cavin3 Sec11a Hrc Pkp2 Jup Ppp1r14c Sorbs2 Plat Kgd4 Cox7b Fitm1 Col4a5 Sdhd Hacd1 Bsg Sert1 Irf7 Hhatl
Tspan3 Nsmce2 LOC120101643 Hip1r Atp5mc2 Cavin1 Acta2 Mfn2 Smap2 Tcf4 Isca1 Rtl8a Atp5f1d Dynll1 Pacsin2 Acaa2 Napa Tmem80 Tuba1b Psme1 Sub1 Smad5 Rpl10a Fermt2 Dync1li2
Cox10 Macrod1 Rnf10 Dlc1 Adam15 Gnpat Igfbp5 Ldha Araf Atp2b1 Rnf114 Dars1 Necap1 Mtch2 Coa5 Auh Rab11b Degs1 LOC685548 Lman1 Cidea Lamtor2 Ssr2 Hk1 Pgm2
Mrps9 Egln3 Hspb3 Rpsa Atf3 Med10 Rbpms Kank1

Gene list: Clozapine-95 mg/kg in CMC-Rat-Heart-3d
